BD-97-PP33_0.1uM
Homo sapiens, Harmonizome dataset NIBR DRUG-seq U2OS MoA Box Gene Expression Profiles

Dose=0.1uM, Sonlicromanol (Novartis, 72710875)

Link: https://pubchem.ncbi.nlm.nih.gov/compound/72710875
Set type: drug perturbation
Association: gene-drug perturbation associations by differential expression of gene following drug perturbation
Measurement: gene expression by RNA-seq

Decreased expression (2):
RPS7, SPSB2
